# AB-14-QA30_10uM

Organism: Homo sapiens
Source: Harmonizome dataset NIBR DRUG-seq U2OS MoA Box Gene Expression Profiles
Set type: drug perturbation
Association: gene-drug perturbation associations by differential expression of gene following drug perturbation
Measurement: gene expression by RNA-seq

Dose=10uM (Novartis)

Decreased expression (1):
RPS3
